# CPC009 MCF7 6H-daunorubicin hydrochloride-10.0

Organism: Homo sapiens
Source: Enrichr library LINCS L1000 Chem Pert
Set type: genes differentially expressed after treatment with a drug or compound
Resource: https://clue.io/

Up-regulated or higher (103):
ADAM17 ADCY9 ADRB3 AHCYL2 ALDH1A2 ANGEL2 ANK2 ANXA2P2 APOE ATP5PO ATP6V0A1 ATXN10 ATXN2L AURKA BBC3 BCKDHB BCL6 BCLAF1 CARD8 CDC14A CDC42EP4 CHRNA2 CIB2 CLEC10A CNOT1
CNPPD1 COL4A3 COLGALT2 COMMD8 CPNE6 CPSF7 CRYGB CWC25 CYBB CYP1A2 DDX18 DICER1 DIO3 DKFZP434A062 DOCK6 DPT DTL DTX2 DYRK2 ENTPD4 EPS8L1 ERAL1 F3 FLJ20712 FPGS
GPR85 HLA-F-AS1 HMBS HNRNPA3 HSPA1L ID3 ID4 IER3IP1 IFNGR1 IFNW1 IGF2R IGFALS IL22RA1 IL27RA IQCC IQGAP1 ITSN1 JUN KCNK15 KDM4A KDSR KIF22 KNG1 LDB3 LIMK2
LST1 NEU2 NOP14-AS1 NOTCH2 NR2E3 NR3C1 NR3C2 NR4A3 OLFM1 PAH PROM1 PRPF18 PTMA PTPN12 PVR RADX RGS9 RPS16 SEC63 TBC1D1 TG TGM2 TOX4 TP53AIP1 TRPV6
UCP3 ZNF821 ZNF83

Down-regulated or lower (177):
ABCA5, ABCC2, ABCC3, ABCD2, ABLIM1, ACAA1, ACVRL1, ADAM11, ADAM22, ADAMTS7, ADH5, ADORA1, AFM, AIPL1, AKR7A2, ALDOC, AMDHD2, ANGPTL2, ANKRD10, ANKRD36BP2, ANXA11, ANXA5, AOC4P, AP3S2, APEH,
APLP2, AQP1, AQP4, ARCN1, ARG2, ARHGAP28, ARHGAP32, ARID5B, ARL4D, ATP9A, AURKB, B4GALT1, BABAM2, BACH1, BCL2L1, BMP15, BNIP3L, BTG3, C11orf71, C3, C6orf120, CA12, CACNA1I, CACNB3, CALM1,
CALU, CARMIL1, CASP10, CCDC40, CCN2, CCNC, CCND3, CD3G, CD4, CD6, CD7, CDC14B, CENPM, CHD3, CHD7, CHTOP, CKB, CLIP1, COL9A2, COPE, COPS7A, COPZ2, CRB1, CREBBP, CSF3R,
CTF1, CTRL, CXCR1, CYP20A1, CYP4A11, CYRIA, DAP, DDA1, DDB2, DDX41, DEPDC1, DEPDC5, DHTKD1, DHX34, DNAJA3, DNAL4, DOK5, DPYSL3, DSN1, DUS1L, DUS2, ECH1, EDNRB, EGFR, ELAC1,
ENPP1, ERAP1, ESR1, EVL, EXO5, FAM13A, FBXL12, FBXO9, FDFT1, FFAR3, FN1, FPR3, FUT7, GJB1, GNAL, GNG11, GOLGA2, GOSR1, GRAMD1C, H4C11, HADHA, HDGFL3, HEG1, HFE, HLA-B,
HLA-E, HROB, ICAM1, ICAM3, ISOC1, JADE2, JMJD6, JPT2, KAT6A, KHDC4, KIF14, LIPA, MAP2K5, MELK, MNAT1, MYO10, NALF2, NNT, NOSIP, OPLAH, OSGIN1, OXA1L, PAXBP1, PCM1, PLSCR3,
PRCP, PSEN2, PSMA7, PSPH, PYCR1, RAB3GAP1, RAC2, RFC2, SATB1, SESN1, SFN, SKIC2, SLC19A4P, SMNDC1, SORBS3, SPAG7, ST7, STAT3, STUB1, TASOR2, TMCO1, TMEM97, TP53BP1, TRMT5, USP14,
XPNPEP1, ZNF586
